Set: AA-31-NO26_0.1uM
Species: Homo sapiens
Database: Harmonizome dataset NIBR DRUG-seq U2OS MoA Box Gene Expression Profiles
Description: Dose=0.1uM, Carbamazepine, Sodium Channel Blockers targeting SCN5A, SCN10A (Novartis, 2554)
Link: https://pubchem.ncbi.nlm.nih.gov/compound/2554
Set type: drug perturbation
Association: gene-drug perturbation associations by differential expression of gene following drug perturbation
Measurement: gene expression by RNA-seq

Increased expression (1):
- GAPDH (glyceraldehyde-3-phosphate dehydrogenase)

Decreased expression (1):
- VIRMA (vir like m6A methyltransferase associated)
